myricetin-4090
Homo sapiens, Harmonizome dataset CMAP Signatures of Differentially Expressed Genes for Small Molecules

Set type: small molecule perturbation
Association: gene-small molecule associations by differential expression of gene following small molecule perturbation
Measurement: gene expression by microarray

Increased expression (98):
- CLDN1 (claudin 1)
- CNMD (chondromodulin)
- KSR1 (kinase suppressor of ras 1)
- RUNX1T1 (RUNX1 partner transcriptional co-repressor 1)
- ALOXE3 (arachidonate epidermal lipoxygenase 3)
- NR4A2 (nuclear receptor subfamily 4 group A member 2)
- EMID1 (EMI domain containing 1)
- SOX2 (SRY-box transcription factor 2)
- THPO (thrombopoietin)
- SLC16A3 (solute carrier family 16 member 3)
- HOXD10 (homeobox D10)
- ENPP2 (ectonucleotide pyrophosphatase/phosphodiesterase 2)
- MMP16 (matrix metallopeptidase 16)
- HPSE2 (heparanase 2 (inactive))
- MAG (myelin associated glycoprotein)
- IBSP (integrin binding sialoprotein)
- LILRB1 (leukocyte immunoglobulin like receptor B1)
- ASAP3 (ArfGAP with SH3 domain, ankyrin repeat and PH domain 3)
- RNF122 (ring finger protein 122)
- SPRR1A (small proline rich protein 1A)
- KCNAB1 (potassium voltage-gated channel subfamily A regulatory beta subunit 1)
- ATP2B2 (ATPase plasma membrane Ca2+ transporting 2)
- LSAMP (limbic system associated membrane protein)
- PDE12 (phosphodiesterase 12)
- GRIP2 (glutamate receptor interacting protein 2)
- POM121L2 (POM121 transmembrane nucleoporin like 2)
- LRIG1 (leucine rich repeats and immunoglobulin like domains 1)
- TBC1D22A (TBC1 domain family member 22A)
- SCAND2P (SCAN domain containing 2 pseudogene)
- SLCO1A2 (solute carrier organic anion transporter family member 1A2)
- VPS13A (vacuolar protein sorting 13 homolog A)
- GUCA2A (guanylate cyclase activator 2A)
- BAZ2A (bromodomain adjacent to zinc finger domain 2A)
- PATZ1 (POZ/BTB and AT hook containing zinc finger 1)
- TNFRSF9 (TNF receptor superfamily member 9)
- APOC4 (apolipoprotein C4)
- INS (insulin)
- SNCA (synuclein alpha)
- ERG28 (ergosterol biosynthesis 28 homolog)
- PADI4 (peptidyl arginine deiminase 4)
- SRPK3 (SRSF protein kinase 3)
- KRT20 (keratin 20)
- CD53 (CD53 molecule)
- PMFBP1 (polyamine modulated factor 1 binding protein 1)
- SYK (spleen associated tyrosine kinase)
- PDLIM3 (PDZ and LIM domain 3)
- ALOX5 (arachidonate 5-lipoxygenase)
- CEACAM1 (CEA cell adhesion molecule 1)
- SCN2B (sodium voltage-gated channel beta subunit 2)
- FGFR2 (fibroblast growth factor receptor 2)
- FOS (Fos proto-oncogene, AP-1 transcription factor subunit)
- CSF1R (colony stimulating factor 1 receptor)
- DDN (dendrin)
- OTOF (otoferlin)
- RABEP2 (rabaptin, RAB GTPase binding effector protein 2)
- TTLL1 (TTL family tubulin polyglutamylase complex subunit L1)
- F2RL2 (coagulation factor II thrombin receptor like 2)
- SIGLEC8 (sialic acid binding Ig like lectin 8)
- SPI1 (Spi-1 proto-oncogene)
- GRM8 (glutamate metabotropic receptor 8)
- TCIM (transcriptional and immune response regulator)
- CAMK2A (calcium/calmodulin dependent protein kinase II alpha)
- DNALI1 (dynein axonemal light intermediate chain 1)
- CSN2 (casein beta)
- TESPA1 (thymocyte expressed, positive selection associated 1)
- INO80B (INO80 complex subunit B)
- EFNB3 (ephrin B3)
- SULF1 (sulfatase 1)
- CXCL8 (C-X-C motif chemokine ligand 8)
- ABAT (4-aminobutyrate aminotransferase)
- KCNJ13 (potassium inwardly rectifying channel subfamily J member 13)
- COL14A1 (collagen type XIV alpha 1 chain)
- SLAMF7 (SLAM family member 7)
- NPAS1 (neuronal PAS domain protein 1)
- DRP2 (dystrophin related protein 2)
- AKAP6 (A-kinase anchoring protein 6)
- KCNK12 (potassium two pore domain channel subfamily K member 12)
- HERPUD1 (homocysteine inducible ER protein with ubiquitin like domain 1)
- PRTN3 (proteinase 3)
- SLCO3A1 (solute carrier organic anion transporter family member 3A1)
- LIPE (lipase E, hormone sensitive type)
- NDUFA2 (NADH:ubiquinone oxidoreductase subunit A2)
- CYP4F8 (cytochrome P450 family 4 subfamily F member 8)
- POU5F1B (POU class 5 homeobox 1B)
- TNFSF10 (TNF superfamily member 10)
- MYCNOS (MYCN opposite strand)
- REN (renin)
- OR12D3 (olfactory receptor family 12 subfamily D member 3)
- SLC17A2 (solute carrier family 17 member 2)
- TMEM212 (transmembrane protein 212)
- TFAP2B (transcription factor AP-2 beta)
- FOLR1 (folate receptor alpha)
- NRXN3 (neurexin 3)
- NFKB2 (nuclear factor kappa B subunit 2)
- ITGA2B (integrin subunit alpha 2b)
- HOXD13 (homeobox D13)
- PRB3 (proline rich protein BstNI subfamily 3)
- EMX1 (empty spiracles homeobox 1)

Decreased expression (99):
ABCA3, ADCY6, ADTRP, ATG16L1, B3GALT4, C1orf105, CABYR, CAMKMT, CATSPERZ, CCDC85C, CDH7, CDK3, CHMP6, CHRDL1, CPAP, CPLANE1, CRISPLD2, CSRNP3, CYB5R2, DAGLA, DNM3, DRC9, DYNC1I1, EDN1, EMSY,
FBXL7, FBXO2, FBXW12, FBXW7, GABBR1, GMEB1, GNA14, GRAMD1C, GRPR, GUSBP3, H4C3, HDAC7, IFIT2, IRAK4, KCNJ12, KIFC3, KPTN, LIN7B, LINC00597, MANBA, MB, MFHAS1, MMP9, MYL5, NME5,
NOD1, OR2F1, OSR2, OTULINL, PADI1, PAIP2B, PAK3, PALMD, PCOTH, PER3, PLCD1, PLD3, PLPPR4, POLA1, PPP4R3B, PRR15L, PRR4, PTK7, PXMP4, QPCTL, QSER1, RFPL1S, RGL1, RNF125, S100A4,
SATB1, SCD5, SCUBE3, SETD1A, SLN, SNAPC2, SOD3, ST3GAL5, THRAP3, TLR2, TMEM132A, UNC119, WDR62, ZBTB22, ZBTB6, ZFP30, ZNF137P, ZNF16, ZNF264, ZNF268, ZNF286A, ZNF76, ZNF767P, ZSCAN2
